Set: Tienilic-Acid
Species: Homo sapiens
Database: Enrichr library LINCS L1000 Chem Pert Consensus Sigs
Set type: genes differentially expressed after treatment with a drug or compound
Resource: https://maayanlab.cloud/sigcom-lincs/#/Download

Up-regulated or higher (243):
KRT17, LAMA3, RWDD1, MOCS2, UBE2G1, PLPPR1, PRAME, HSPA1A, ZFAND6, IFITM2, UBE2A, IFI16, DUSP11, SP140L, BID, STARD13, GNAS, FABP7, TIMM9, AQP3, CLIC4, CDKN2AIP, PRELID3B, SOX11, ELK3,
CRYBG1, CYP1B1, SLC25A46, C9, POMZP3, MAB21L2, ARMCX3, MGP, RAB11FIP1, RPP38, NRGN, LYZ, IFITM1, IGFBP2, CTSW, IDH2, SLBP, EPN2, ENC1, TM4SF20, CCNC, OLFM4, CDKN1C, DEFA6, SLC25A5,
METTL5, MOB4, NOTCH1, CIAPIN1, ACTG2, ASPN, GPSM2, NAE1, REG1B, FDX1, TPD52L1, PTS, HMGB1, CCDC92, TAGLN, AKR1C3, CA2, CKLF, DYNLT3, SSB, ACTC1, IRF8, SERPINA3, CYTL1, SPCS3,
ID2, COX7B, CDC37L1, CLDN4, LACTB2, DCTD, TMEM123, DPP4, GALNT3, GOLGA8A, PROM1, DBI, MMP12, NUP85, TBPL1, LY6E, AGA, VBP1, FHOD1, SNRPB2, LSM5, RPF1, CLPX, SC5D, FXYD5,
FRG1, CHMP2B, CDC20, CDK6, HSPH1, TNC, KLHL21, IFITM3, MARCO, ABCC2, REG3A, LEF1, RGS10, COMMD3, SPP1, TXN, PRPF4, CRABP2, SYCP2, TM4SF1, RSL24D1, CD99, OPN3, PDLIM3, ADM,
SPINK2, TSPAN13, NEDD9, CENPU, ISG15, SDHD, NDUFS4, PIEZO1, NUSAP1, MAPT, KMO, B2M, TAC1, SALL1, GATA2, GAD1, RTN2, SRGN, ACYP2, WNT5A, PPBP, ADGRG6, NUDT11, CAMK2N1, IFNGR1,
HAT1, SERPINB5, IFT57, FAM3C, HBB, NFATC3, GTF2B, OSR2, SELENOF, LEPR, PDCD4, KLK6, PSMA3, JCHAIN, DEFA5, EAPP, USP3, AKR1B10, CLEC2B, HOXC6, HMGB2, GRIA2, PELI1, RGCC, PEX11A,
PSIP1, UFM1, COL5A2, SERINC5, DSG3, TSPAN7, MEF2C, S100A8, PFDN4, PCCB, HLA-B, PLCL1, SLC1A1, GRB14, DDHD2, NPTXR, NETO2, MSX1, KRT10, PCLAF, CLCA2, ESR1, DPM1, MRPL58, DES,
MYH11, SECISBP2L, HS2ST1, STK26, SVIL, ZFP36L2, COXFA4, EZH2, HBD, TMSB15A, ECM1, LIPT1, MMP7, PLCB1, S100A7, VTCN1, ARPC3, SH3BGRL, JPT1, DFFB, ATP5MG, SNRPG, PTGER3, ZEB1, CASP10,
GCLM, HSPA14, HOPX, AMIGO2, ANXA1, CADM1, SEC23A, CD55, SFRP4, MTTP, BLNK, MAN1A1, LRRC40, REEP1, DUOX2, RAB25, NPY, PSMA4

Down-regulated or lower (244):
ABCC4, ACOX2, ADAMTS1, ADAT1, ADD3, ADIRF, ALDH6A1, ANK2, AOC1, AOX1, AP2M1, AP2S1, APOLD1, AQP8, ARG1, ASAP2, ASCL1, ATF3, ATG101, ATOX1, ATP2A3, AUTS2, AXL, BAD, BAG6,
BCAT2, BCL2, BEX1, C1QA, C3AR1, C5AR1, C7, CCDC86, CCL19, CCL2, CCL20, CD14, CD163, CDC37, CFH, CHGB, CLDN10, CLEC7A, CLU, COG7, COPZ2, COQ8A, CP, CPE, CREB3L1,
CREBL2, CRISP3, CSF1, CSRP2, CTSA, CXADR, CXCL10, CXCL11, CXCL13, CXCL9, CYB561, CYBB, CYFIP2, CYP4B1, DAB2, DDX41, DEPP1, DMXL2, DPYSL2, DSP, ECHS1, EIF1AY, EIF3G, EIF5, FAM107A,
FAM114A1, FAM117A, FAM13A, FBXL12, FCGBP, FCMR, FERMT1, FEZ2, FGFR3, FGL1, FIBP, FKBP1B, FPR1, FTH1, GAL, GLDC, GLRX5, GNAI1, GOLGA5, GPI, GPRC5B, GPX3, GUCY1A1, HCLS1, HEY1,
HLA-DPA1, HLA-DPB1, HNMT, HP, HTRA1, IDO1, IER3, IKZF1, IL1B, IL7R, INSM1, INSR, IRS2, KCNJ15, KCTD12, KIF5C, KLF2, KLF5, KLK11, LAMP3, LAP3, LAPTM4B, LARP1, LSS, LTBR,
LYPD1, MAFF, MAGEA3, MAGEA6, MARCKS, MCF2L, MCOLN1, MCTP1, MRPL28, MRPS2, MRPS34, MSRB1, MUC5B, MXI1, MYCL, MYL6B, NDUFB7, NDUFS8, NDUFV1, NEDD4L, NPIPB3, NR2F6, NTHL1, OXA1L, PAEP,
PBX3, PCOLCE2, PDGFD, PECR, PEG10, PFKL, PFKM, PGLS, PLCB4, PLPP2, PNMA2, PODXL, POLR2E, PPP1R13B, PRKCSH, PRTN3, PRUNE2, PSMD2, PTPRN2, PTX3, PXDN, QDPR, RAB1B, RABGAP1L, RARRES2,
RELA, RETREG2, RFNG, RFTN1, RGL1, RGS1, RHOB, RNASE1, ROBO1, RPL10, RPS4Y1, RPS6KB2, RRAGD, RUNX1T1, RUVBL2, SAMSN1, SCG5, SDC2, SDC4, SELENBP1, SERPINA5, SGCE, SKAP2, SLC25A1, SLC26A2,
SLC6A8, SNX11, SNX17, SORL1, SPATS2L, SPINK5, SPINT1, SPRY2, SRD5A1, STAP2, STUB1, STXBP2, TBC1D8, TCTA, TENT5A, TFF3, THBS1, TLR5, TMEM176A, TMEM176B, TMOD1, TMT1A, TNFAIP3, TNFSF4, TOX,
TOX3, TRIM44, TSC2, TUBB2B, TUFM, TXLNA, TYR, UBE2G2, USP11, VCAM1, VPS51, WASHC4, WDR45, WDTC1, WT1, YIPF6, ZMYND8, ZNF423, ZNF91
